CPC018 SKB 24H-n,n-hexamethyleneamiloride-10.0
Homo sapiens, Enrichr library LINCS L1000 Chem Pert

Set type: genes differentially expressed after treatment with a drug or compound
Resource: https://clue.io/

Up-regulated or higher (93):
- BRAP (BRCA1 associated protein)
- DPY19L1 (dpy-19 like C-mannosyltransferase 1)
- GM2A (ganglioside GM2 activator)
- PMVK (phosphomevalonate kinase)
- SH3BP5 (SH3 domain binding protein 5)
- HFE (homeostatic iron regulator)
- NFX1 (nuclear transcription factor, X-box binding 1)
- PDS5A (PDS5 cohesin associated factor A)
- RAP2A (RAP2A, member of RAS oncogene family)
- GRAMD1C (GRAM domain containing 1C)
- CEP135 (centrosomal protein 135)
- MROH9 (maestro heat like repeat family member 9)
- KAT7 (lysine acetyltransferase 7)
- IREB2 (iron responsive element binding protein 2)
- DIDO1 (death inducer-obliterator 1)
- HLF (HLF transcription factor, PAR bZIP family member)
- HLA-DQB1 (major histocompatibility complex, class II, DQ beta 1)
- ZNHIT6 (zinc finger HIT-type containing 6)
- CPS1 (carbamoyl-phosphate synthase 1)
- RARB (retinoic acid receptor beta)
- SNHG20 (small nucleolar RNA host gene 20)
- HLTF (helicase like transcription factor)
- ATP1A1 (ATPase Na+/K+ transporting subunit alpha 1)
- PMP22 (peripheral myelin protein 22)
- ALDH3B1 (aldehyde dehydrogenase 3 family member B1)
- FBXW10B (F-box and WD repeat domain containing 10B)
- ADAP1 (ArfGAP with dual PH domains 1)
- PDPK1 (3-phosphoinositide dependent protein kinase 1)
- ZNF79 (zinc finger protein 79)
- EPS8 (EGFR pathway substrate 8, signaling adaptor)
- ZNF10 (zinc finger protein 10)
- CBFA2T2 (CBFA2/RUNX1 partner transcriptional co-repressor 2)
- ARHGAP32 (Rho GTPase activating protein 32)
- ARHGAP28 (Rho GTPase activating protein 28)
- NPY4R (neuropeptide Y receptor Y4)
- PRR5 (proline rich 5)
- KRT6B (keratin 6B)
- OGT (O-linked N-acetylglucosamine (GlcNAc) transferase)
- CLCNKB (chloride voltage-gated channel Kb)
- PMPCA (peptidase, mitochondrial processing subunit alpha)
- ITGB3 (integrin subunit beta 3)
- BBS4 (Bardet-Biedl syndrome 4)
- TBC1D9B (TBC1 domain family member 9B)
- L1CAM (L1 cell adhesion molecule)
- GRK4 (G protein-coupled receptor kinase 4)
- CDC42 (cell division cycle 42)
- DRD1 (dopamine receptor D1)
- PMS2P3 (PMS1 homolog 2, mismatch repair system component pseudogene 3)
- TNFRSF25 (TNF receptor superfamily member 25)
- ARFRP1 (ARF related protein 1)
- CAPZA2 (capping actin protein of muscle Z-line subunit alpha 2)
- PNLIPRP2 (pancreatic lipase related protein 2 (gene/pseudogene))
- ARL2BP (ARF like GTPase 2 binding protein)
- BBS7 (Bardet-Biedl syndrome 7)
- CDC14B (cell division cycle 14B)
- GFAP (glial fibrillary acidic protein)
- BRF2 (BRF2 general transcription factor IIIB subunit)
- TGFB1 (transforming growth factor beta 1)
- CYP2A7 (cytochrome P450 family 2 subfamily A member 7)
- NR2F6 (nuclear receptor subfamily 2 group F member 6)
- LARP1 (La ribonucleoprotein 1, translational regulator)
- ABHD2 (abhydrolase domain containing 2, acylglycerol lipase)
- CCR1 (C-C motif chemokine receptor 1)
- CUL9 (cullin 9)
- DUSP7 (dual specificity phosphatase 7)
- NOX4 (NADPH oxidase 4)
- APMAP (adipocyte plasma membrane associated protein)
- ZNF148 (zinc finger protein 148)
- POLR2K (RNA polymerase II, I and III subunit K)
- CDC42BPA (CDC42 binding protein kinase alpha)
- GATA3 (GATA binding protein 3)
- CD81 (CD81 molecule)
- RASGRP2 (RAS guanyl releasing protein 2)
- LOC440434
- PARD3 (par-3 family cell polarity regulator)
- BNC2 (basonuclin zinc finger protein 2)
- BAHCC1 (BAH domain and coiled-coil containing 1)
- BID (BH3 interacting domain death agonist)
- ATG10 (autophagy related 10)
- DYRK1B (dual specificity tyrosine phosphorylation regulated kinase 1B)
- G6PC2 (glucose-6-phosphatase catalytic subunit 2)
- ST3GAL6 (ST3 beta-galactoside alpha-2,3-sialyltransferase 6)
- SNX13 (sorting nexin 13)
- ENPP1 (ectonucleotide pyrophosphatase/phosphodiesterase 1)
- EML4 (EMAP like 4)
- ABCC6 (ATP binding cassette subfamily C member 6)
- NPBWR2 (neuropeptides B and W receptor 2)
- CALU (calumenin)
- TMEM230 (transmembrane protein 230)
- BCL2 (BCL2 apoptosis regulator)
- LINC00115 (long independently transcribed non-coding RNA 115)
- PTPN6 (protein tyrosine phosphatase non-receptor type 6)
- HLA-DRA (major histocompatibility complex, class II, DR alpha)

Down-regulated or lower (94):
ABCG1, ACTL8, AIM2, ALOX5, ANKRA2, ANP32E, APOC1, APOF, ASGR1, ATF5, ATRAID, BABAM2, BECN1, BEX4, BSPRY, C2, C2CD2L, CACNA1A, CACYBP, CASP6, CCT8, CDC14A, CDC16, CDK7, CEP76,
CEP85, CETN1, CFLAR, CHL1, CRCT1, CRY2, CRYZ, CTNNAL1, CTSD, CUL4B, CXCR5, CYP2E1, DCAF7, DIO3, DLGAP4, DMPK, DRAP1, DTL, DTX2, DUX1, EIF1, ENPP1, ERBB2, FBN1, FCER1G,
FTSJ1, FUBP1, GAPDH, GATA3, GNRHR, GTF2H2B, HEXIM1, HOXD10, IARS2, ICA1, ID2, IFNW1, IFT122, IL17RC, ITGA2B, KIAA0509, KLHL21, LAMP5, LINC00574, MAGOHB, MAIP1, MTNAP1, NOX1, NPHP4, NREP,
NRIP1, PCLAF, PLK1, POLE2, PPFIBP2, PPIA, PPIE, PSMB4, RECK, STX4, SYT11, TADA3, TBC1D1, TGM3, TMEM109, TUBB6, TXNRD1, UBE2J1, URI1
